Organism: Homo sapiens
Source: Harmonizome dataset LINCS L1000 CMAP CRISPR Knockout Consensus Signatures
Set type: gene perturbation
Association: gene-gene associations by differential expression of gene A following perturbation of gene B
Measurement: gene expression by L1000 assay

Increased expression (250):
S100A7, MAL, SPRR3, RPS4Y1, SPRR1B, CSTA, PUF60, SSBP2, LY6D, TCTA, DNMT3A, PAPSS2, TIMM22, CLCA4, COG7, DLK1, GLOD4, SPINK5, POSTN, SFRP1, LAMP3, PDE4B, CRABP2, GAL, ZNF185,
HBB, NEBL, PTPRZ1, PADI2, PLP1, PBX3, KRT6A, ALDH5A1, S100A8, ID4, SLC4A4, SYNGR3, EFEMP1, ASCL1, EIF1AY, SERPINB3, S100A9, TMEM255A, EMP2, MGP, KRT13, HSPD1, FCGBP, HSPA8, GPD1L,
SPRR1A, BBOX1, DHTKD1, CXCL12, LAMA4, SERPINB4, PI3, UQCRC2, MYH10, KDM5D, MKI67, RHCG, AQP3, ELANE, RPS6KA2, HOPX, ACOX2, SPRR2B, LRP4, PRPF4, SRGN, MT2A, CALML3, FXYD3, BCAT1,
SCEL, CYP27B1, ARHGAP32, IGFBP5, MME, WDR7, DMD, OXTR, NID1, CPE, CDCA4, DPYD, COQ8A, CAST, CA2, RET, ETFB, BSPRY, NEFH, KRT1, TUBB2A, LTA4H, RAB25, CDH1, CYP26A1,
RBBP4, LAPTM5, GYPC, DAZAP2, GPM6B, CRABP1, CLDN8, LGALS13, MATN2, DZIP1, ABCG2, RSL1D1, DCHS1, FLI1, IMPA2, SELENOT, MALL, CAVIN2, KRT15, PPL, PCCB, EEF1AKMT3, CD177, CRYBG1, CLDN10,
KRT6B, PRUNE2, KAT7, ELOVL4, SERPINB9, NOLC1, GPC4, OPHN1, FGF13, MT1H, ATP5F1B, KLK13, LYPD3, TFPI, MT1HL1, TFAP2C, SLC22A4, P2RX4, HSP90AB1, CHEK1, STOM, IKBKE, MT1G, MUC4, NAP1L2,
TPX2, UCHL1, GDF3, ALDOC, ASH2L, FMO1, BCL11A, IVL, NRN1, PBX1, NCAPD3, PRKACA, GUCY2C, USP13, TNFSF10, ANXA1, KLK12, A2M, DDX21, FKBP4, MYL9, EFNA5, AHNAK2, BLTP2, CA4,
RELN, DNTT, CD200, TRMT2B, TREM1, RPS6KA1, GINS2, MT1E, PLAGL1, FXYD6, PTGER4, PPP2R3A, KCNN2, PLSCR4, TTN, FMO2, BMP4, NOL3, SLPI, PSMC3, ALDH9A1, RMND1, FMO4, UBXN7, EEF1A2,
VSNL1, S100B, CRNN, SRSF1, MT1X, TACC1, TGFBR2, KRT81, NPIPB3, TYRP1, PXDN, GNAQ, AOX1, CTSG, HILPDA, FABP4, TUBB2B, ST3GAL6, DDR2, ALDH1A2, XPO7, JPT1, DHRS3, ZNF207, HUWE1,
GIMAP4, CHRNA3, COLEC12, PRMT5, DEFB1, ELMO1, MAGI2, SERPINA3, SPTBN1, SET, PRPH, TLR4, MBOAT2, SOX10, ECHDC3, POLR3G, MYO1C, PXMP2, EMC2, KCNMB1, COQ9, NCAPD2, STON1, LIN28A, CLU

Decreased expression (249):
SPINK1, ENC1, COMP, TPSAB1, LSM5, DDAH1, DACH1, NNMT, SLC38A1, SMAD7, MAP7, XIC, CCND1, SLC30A1, MICAL2, CXCL10, THAP12, CXCL9, AGR2, TM9SF3, LGR5, EFNB2, MXRA7, GDF15, AMIGO2,
SLC20A1, NFATC3, KRAS, GATA6, ACSL5, LGALS4, PAK1, PLAAT3, NEAT1, RAMP1, HMOX1, LMNA, GOLIM4, CYTH1, GAS6, TSPAN4, AKR1C3, CADM1, MET, GNA11, MYRF, SNRNP70, MIR22HG, RHOBTB3, SH3BP4,
GADD45A, GALNT3, PTK2B, CXCL11, KRT19, SQSTM1, ASNS, HTRA1, BAD, GNAS, LAMA5, SKIC2, CDH11, DEGS1, IL13RA2, KIF5B, CHAC1, TSPAN13, TCN1, METTL5, SPATS2L, TYMS, CXCL3, SLC44A4, EFHD2,
AKAP8L, DSE, MPC2, PRSS3, IFI6, BRD2, SNAI2, PXDC1, SLCO4A1, AKR7A2, EML3, RNF6, H2BC12, NOTCH1, OLFM4, DYNLL1, TOX3, CXCL14, KLF5, COL16A1, TPRKB, EMP3, TRAF5, SPON2, MBL2,
ZBTB18, GPNMB, CAMKK2, MMP1, IGF1, DAPK1, LIF, SRC, GALNT1, CLEC2B, TCEAL9, CCNA2, PTGDS, CENPT, AAMDC, PLA2G7, CST1, SMURF2, C11orf24, LAMP5, EPHA4, MFHAS1, CCNL2, AOC1, PDGFC,
DGKZ, CCL2, AKR1B1, INHBA, THY1, MMP7, SOX9, UBE2S, WASL, ITGAV, TAX1BP3, MMP9, DKFZP586I1420, INPPL1, MXRA5, TGFBI, ZDHHC6, SIK1, PTMS, SLC7A8, COPS7A, EHBP1L1, GOLGA8A, AVL9, PLK2,
REG1A, TMEM158, MGAT4B, CTSK, TSPAN8, ANXA4, JMJD6, SYNE1, CEBPB, DLGAP4, GNG11, MECOM, E2F3, DOCK4, CDC42EP3, RND3, SFXN3, BASP1, CEL, ACTN4, FOSB, ABHD2, PLD3, HAUS3, AKR1C1,
LRPAP1, EVI2A, NSMF, ZBTB38, ELN, ELK3, ANKRD10, DVL1, OSBPL3, SLCO1B3, UAP1, HSD17B2, PPP1R14B, CP, GEM, SGCB, CTSD, STK26, P4HTM, SFRP4, PGGHG, GLRX2, TM4SF4, NPTX2, CCL19,
ATP2B1, TCIRG1, PID1, PAN2, KMT5B, ZBED5, FUCA1, ARHGEF12, CDK17, BMI1, NUAK1, EIF1AX, LIMS1, IDO1, DMBT1, PTP4A2, GBP1, AKR1C2, TNFRSF25, SSX2IP, BBLN, IGFBP1, ATP13A3, CXCL1, TAGLN,
TXLNA, GARS1, GALE, STAG2, ACSL4, HS2ST1, RNASE1, RESF1, RRAGA, IFI44, SLC3A2, MMP19, MAT2A, SSX1, MICALL2, AXL, PCGF3, PLXNC1, STK25, FKBP9, LTBP2, CST3, FOXA2, GAREM1

Gene set: LRRN3
leucine rich repeat neuronal 3 (NCBI Entrez Gene Database, 54674)
Link: https://ncbi.nlm.nih.gov/gene/54674
